Organism: Rattus norvegicus
Source: Enrichr library TG GATES 2020
Set type: genes differentially expressed in rat or human cells and tissues after a compound
Resource: https://toxico.nibiohn.go.jp/english/

Genes (32):
- Ahsp (alpha hemoglobin stabilizing protein)
- Akr1c1 (aldo-keto reductase family 1, member C1)
- Akr1c3l1 (aldo-keto reductase family 1 member C3-like 1)
- Aldh1b1 (aldehyde dehydrogenase 1 family, member B1)
- Apol9a (apolipoprotein L9a)
- Bmpr2 (bone morphogenetic protein receptor type 2)
- Brcc3-ps7 (BRCA1/BRCA2-containing complex, subunit 3, pseudogene 7)
- Ccdc25 (coiled-coil domain containing 25)
- Cd83 (CD83 molecule)
- Chn1 (chimerin 1)
- Clec2l (C-type lectin domain family 2, member L)
- Ctdspl2 (CTD small phosphatase like 2)
- Eeig2 (EEIG family member 2)
- Eml4 (EMAP like 4)
- Ephx2 (epoxide hydrolase 2)
- Fer1l5 (fer-1-like family member 5)
- G6pc2 (glucose-6-phosphatase catalytic subunit 2)
- Hook3 (hook microtubule-tethering protein 3)
- Idnk (Idnk, gluconokinase)
- Klhl23 (kelch-like family member 23)
- Krt19 (keratin 19)
- LOC100910558 (uncharacterized LOC100910558)
- MFAP1B
- Mlc1 (modulator of VRAC current 1)
- Naa15 (N(alpha)-acetyltransferase 15, NatA auxiliary subunit)
- Nsrp1 (nuclear speckle splicing regulatory protein 1)
- Ppm1k (protein phosphatase, Mg2+/Mn2+ dependent, 1K)
- S100a6 (S100 calcium binding protein A6)
- Slc22a19 (solute carrier family 22, member 19)
- Sstr4 (somatostatin receptor 4)
- Uqcc6 (ubiquinol-cytochrome c reductase complex assembly factor 6)
- Zeb2 (zinc finger E-box binding homeobox 2)

Gene set: 24hr TNF alpha
